propidium iodide-2541
Homo sapiens, Enrichr library Old CMAP

Set type: genes differentially expressed after treatment with a drug or compound
Resource: http://www.broadinstitute.org/cmap/

Up-regulated or higher (100):
- PLSCR3 (phospholipid scramblase 3)
- PRICKLE3 (prickle planar cell polarity protein 3)
- FBP1 (fructose-bisphosphatase 1)
- BMP1 (bone morphogenetic protein 1)
- CEP295 (centrosomal protein 295)
- PARP16 (poly(ADP-ribose) polymerase family member 16)
- GAB1 (GRB2 associated binding protein 1)
- ZBTB38 (zinc finger and BTB domain containing 38)
- KLHL25 (kelch like family member 25)
- B9D2 (B9 domain containing 2)
- RXRB (retinoid X receptor beta)
- BLZF1 (basic leucine zipper nuclear factor 1)
- SIGLEC7 (sialic acid binding Ig like lectin 7)
- STARD5 (StAR related lipid transfer domain containing 5)
- TYRO3 (TYRO3 protein tyrosine kinase)
- ZNF675 (zinc finger protein 675)
- OR7C1 (olfactory receptor family 7 subfamily C member 1)
- KRIT1 (KRIT1 ankyrin repeat containing)
- FASTKD4 (FASTK mitochondrial RNA regulator 4)
- MAP3K1 (mitogen-activated protein kinase kinase kinase 1)
- ZNF235 (zinc finger protein 235)
- RUFY3 (RUN and FYVE domain containing 3)
- EPS8L1 (EPS8 signaling adaptor L1)
- GMPR (guanosine monophosphate reductase)
- STMN4 (stathmin 4)
- ING1 (inhibitor of growth family member 1)
- OR10C1 (olfactory receptor family 10 subfamily C member 1)
- FYB1 (FYN binding protein 1)
- FOXO4 (forkhead box O4)
- NOS1 (nitric oxide synthase 1)
- SNAPC2 (small nuclear RNA activating complex polypeptide 2)
- CLCN4 (Cl-/H+ antiporter 4)
- RIPOR1 (RHO family interacting cell polarization regulator 1)
- SNTB2 (syntrophin beta 2)
- ROCK2 (Rho associated coiled-coil containing protein kinase 2)
- VAMP2 (vesicle associated membrane protein 2)
- SAFB (scaffold attachment factor B)
- SOD3 (superoxide dismutase 3)
- SH3TC1 (SH3 domain and tetratricopeptide repeats 1)
- SERINC5 (serine incorporator 5)
- FBN1 (fibrillin 1)
- ABHD2 (abhydrolase domain containing 2, acylglycerol lipase)
- GPR21 (G protein-coupled receptor 21)
- CLCN5 (Cl-/H+ antiporter 5)
- FGF9 (fibroblast growth factor 9)
- SMAD4 (SMAD family member 4)
- SERPINH1 (serpin family H member 1)
- SEC63 (SEC63 protein translocation regulator)
- GSDME (gasdermin E)
- SWAP70 (switching B cell complex subunit SWAP70)
- CELSR2 (cadherin EGF LAG seven-pass G-type receptor 2)
- RAD51B (RAD51 paralog B)
- CCSER2 (coiled-coil serine rich protein 2)
- GSPT1 (G1 to S phase transition 1)
- PDGFRL (platelet derived growth factor receptor like)
- EMSY (EMSY transcriptional repressor, BRCA2 interacting)
- EPS15L1 (epidermal growth factor receptor pathway substrate 15 like 1)
- CHRNA9 (cholinergic receptor nicotinic alpha 9 subunit)
- NAB2 (NGFI-A binding protein 2)
- FCGR1A (Fc gamma receptor Ia)
- ZXDB (zinc finger X-linked duplicated B)
- FRMD8 (FERM domain containing 8)
- BICRA (BRD4 interacting chromatin remodeling complex associated protein)
- TUBA3C (tubulin alpha 3c)
- TRIM62 (tripartite motif containing 62)
- ANGPTL2 (angiopoietin like 2)
- FOSB (FosB proto-oncogene, AP-1 transcription factor subunit)
- ZNF646 (zinc finger protein 646)
- PBXIP1 (PBX homeobox interacting protein 1)
- ATXN3 (ataxin 3)
- ITPR2 (inositol 1,4,5-trisphosphate receptor type 2)
- PRKAA2 (protein kinase AMP-activated catalytic subunit alpha 2)
- ADGB (androglobin)
- VPS13D (vacuolar protein sorting 13 homolog D)
- SYNJ1 (synaptojanin 1)
- STAP1 (signal transducing adaptor family member 1)
- RPL23AP32 (ribosomal protein L23a pseudogene 32)
- RAB6A (RAB6A, member RAS oncogene family)
- NR4A2 (nuclear receptor subfamily 4 group A member 2)
- SLC45A2 (solute carrier family 45 member 2)
- MANSC1 (MANSC domain containing 1)
- COQ7 (coenzyme Q7, hydroxylase)
- ZZEF1 (zinc finger ZZ-type and EF-hand domain containing 1)
- ERP44 (endoplasmic reticulum protein 44)
- SYNDIG1 (synapse differentiation inducing 1)
- GUCY1A1 (guanylate cyclase 1 soluble subunit alpha 1)
- CUL2 (cullin 2)
- APAF1 (apoptotic peptidase activating factor 1)
- HCFC1R1 (host cell factor C1 regulator 1)
- CLMN (calmin)
- DCAF11 (DDB1 and CUL4 associated factor 11)
- IGFBP2 (insulin like growth factor binding protein 2)
- B9D1 (B9 domain containing 1)
- PVR (PVR cell adhesion molecule)
- SUMO1 (small ubiquitin like modifier 1)
- EXTL3 (exostosin like glycosyltransferase 3)
- GLRX3 (glutaredoxin 3)
- FAM13A (family with sequence similarity 13 member A)
- WIF1 (Wnt inhibitory factor 1)
- USP27X (ubiquitin specific peptidase 27 X-linked)

Down-regulated or lower (100):
A4GALT ABCC2 ACADS ADAM2 AIPL1 APBB1IP APOBEC3C ARHGEF26 ATAT1 ATP13A2 BMP15 CABP2 CCL21 CCL4 CD79B CDK20 CDKL3 CDON CHPF COX6A2 CPPED1 CRABP2 CROT CTC1 CYP17A1
DEF8 DENND2D DNAJA4 EEF1A2 ERMAP FAM13C FBXL7 FCGR3B FKBP5 FLT4 FOXN2 GIPR GLRA1 GPR3 HAAO HAMP HIVEP3 HRH2 HSPB6 IFT140 IGFALS IGFBP4 JAM3 KANSL1L KDM8
KHDRBS2 KIF13B KRT20 KRT81 LOC100287025 LOC100287590 LOC100288640 LOC100289563 LOC100293440 LOC157562 LOC80054 LSM14B LTBP3 MBTPS2 MGP MYH15 MYO1E NDUFAF5 PBOV1 PCDHGB5 PLAT PLCD1 PODNL1 PPDPF PTCD2
PYGB RAB3A RAB3D RAB3IL1 RAC3 RAPSN REPS2 RNF122 RUSC2 SCGB2A2 SCN10A SLC9A2 SPTLC3 STEAP4 TESK2 TESPA1 TNNT1 TNS2 TPM3 TRMT9B TSPAN32 USB1 VEGFB ZFHX3 ZNF32
